Set: BA-46-AB67_10uM
Species: Homo sapiens
Database: Harmonizome dataset NIBR DRUG-seq U2OS MoA Box Gene Expression Profiles
Description: Dose=10uM, Zantac, Histamine H2 Receptor Antagonists targeting HRH2 (Novartis, 3001055)
Link: https://pubchem.ncbi.nlm.nih.gov/compound/3001055
Set type: drug perturbation
Association: gene-drug perturbation associations by differential expression of gene following drug perturbation
Measurement: gene expression by RNA-seq

Increased expression (1):
- HBA2 (hemoglobin subunit alpha 2)

Decreased expression (8):
QSOX2, ATG13, PI4K2A, PPM1D, CMC1, RHOT2, CHD1L, BAZ1B
